Organism: Homo sapiens
Source: Harmonizome dataset Carcinogenome Chemical Perturbation Carcinogenicity Signatures
Set type: small molecule perturbation
Association: gene-small molecule perturbation associations by differential expression of gene following small molecule perturbation
Measurement: gene expression by L1000 assay

Increased expression (4):
- VGLL4 (vestigial like family member 4)
- TCTN1 (tectonic family member 1)
- BAMBI (BMP and activin membrane bound inhibitor)
- GRB10 (growth factor receptor bound protein 10)

Decreased expression (12):
- AKR7A2 (aldo-keto reductase family 7 member A2)
- AKR7A3 (aldo-keto reductase family 7 member A3)
- NCK1 (NCK adaptor protein 1)
- DUSP11 (dual specificity phosphatase 11)
- PDLIM1 (PDZ and LIM domain 1)
- LINC02762 (long independently transcribed non-coding RNA 2762)
- CCNH (cyclin H)
- ALDH1A1 (aldehyde dehydrogenase 1 family member A1)
- GP1BA (glycoprotein Ib platelet subunit alpha)
- DDX10 (DEAD-box helicase 10)
- SERPINB7 (serpin family B member 7)
- HOXB2 (homeobox B2)

Set: CRCGN015_HEPG2_48H:G03
nifedipine 11.22 um perturbation at 48 h in HEPG2 (Carcinogenome)
